Gene set: BRD-A75931230_7706-0139_A549_24.0_h_10.0_um
Species: Homo sapiens
Database: Harmonizome dataset LINCS L1000 CMAP Signatures of Differentially Expressed Genes for Small Molecules
Set type: small molecule perturbation
Association: gene-small molecule associations by differential expression of gene following small molecule perturbation
Measurement: gene expression by L1000 assay

Increased expression (58):
- LXN (latexin)
- WFDC1 (WAP four-disulfide core domain 1)
- SERPINE1 (serpin family E member 1)
- IER3 (immediate early response 3)
- SULT1C2 (sulfotransferase family 1C member 2)
- FKBP1B (FKBP prolyl isomerase 1B)
- PKP2 (plakophilin 2)
- H2BC12 (H2B clustered histone 12)
- IFIT1 (interferon induced protein with tetratricopeptide repeats 1)
- LGALS3BP (galectin 3 binding protein)
- JUND (JunD proto-oncogene, AP-1 transcription factor subunit)
- GLUL (glutamate-ammonia ligase)
- 1060P11.3
- GATA6 (GATA binding protein 6)
- SPINT1 (serine peptidase inhibitor, Kunitz type 1)
- DNAJB2 (DnaJ heat shock protein family (Hsp40) member B2)
- YPEL5 (yippee like 5)
- PDLIM1 (PDZ and LIM domain 1)
- CCL20 (C-C motif chemokine ligand 20)
- CYP17A1 (cytochrome P450 family 17 subfamily A member 1)
- CITED2 (Cbp/p300 interacting transactivator with ED-rich tail 2)
- VNN1 (vanin 1)
- FHL1 (four and a half LIM domains 1)
- EPAS1 (endothelial PAS domain protein 1)
- LIPA (lipase A, lysosomal acid type)
- RAB11FIP1 (RAB11 family interacting protein 1)
- SULF1 (sulfatase 1)
- ALOX5AP (arachidonate 5-lipoxygenase activating protein)
- MAP7 (microtubule associated protein 7)
- H2AC6 (H2A clustered histone 6)
- CPE (carboxypeptidase E)
- KLF4 (KLF transcription factor 4)
- CDKN1A (cyclin dependent kinase inhibitor 1A)
- NR4A2 (nuclear receptor subfamily 4 group A member 2)
- IFI27 (interferon alpha inducible protein 27)
- SPINK2 (serine peptidase inhibitor Kazal type 2)
- LTBP1 (latent transforming growth factor beta binding protein 1)
- H2BC5 (H2B clustered histone 5)
- AOX1 (aldehyde oxidase 1)
- FILIP1L (filamin A interacting protein 1 like)
- AREG (amphiregulin)
- HMOX1 (heme oxygenase 1)
- SLC67A1 (solute carrier family 67 member 1)
- STON1 (stonin 1)
- ZMIZ1 (zinc finger MIZ-type containing 1)
- SGK1 (serum/glucocorticoid regulated kinase 1)
- GM2A (ganglioside GM2 activator)
- TTC39A (tetratricopeptide repeat domain 39A)
- TXNIP (thioredoxin interacting protein)
- RFNG (RFNG O-fucosylpeptide 3-beta-N-acetylglucosaminyltransferase)
- CTSZ (cathepsin Z)
- ISG15 (ISG15 ubiquitin like modifier)
- RGS10 (regulator of G protein signaling 10)
- SMAD3 (SMAD family member 3)
- TRIM22 (tripartite motif containing 22)
- SLC6A8 (solute carrier family 6 member 8)
- IFI6 (interferon alpha inducible protein 6)
- IRF9 (interferon regulatory factor 9)

Decreased expression (99):
- ARL6IP1 (ARL6 interacting reticulophagy regulator 1)
- ASF1B (anti-silencing function 1B histone chaperone)
- AURKA (aurora kinase A)
- AUTS2 (activator of transcription and developmental regulator AUTS2)
- BIRC5 (baculoviral IAP repeat containing 5)
- BUB1 (BUB1 mitotic checkpoint serine/threonine kinase)
- CBX5 (chromobox 5)
- CCL19 (C-C motif chemokine ligand 19)
- CCNA2 (cyclin A2)
- CCNB2 (cyclin B2)
- CDC25A (cell division cycle 25A)
- CDC6 (cell division cycle 6)
- CDCA8 (cell division cycle associated 8)
- CDK1 (cyclin dependent kinase 1)
- CDKN2C (cyclin dependent kinase inhibitor 2C)
- CENPA (centromere protein A)
- CENPN (centromere protein N)
- CHL1 (cell adhesion molecule L1 like)
- CKS1B (CDC28 protein kinase regulatory subunit 1B)
- CRIP1 (cysteine rich protein 1)
- CXCL12 (C-X-C motif chemokine ligand 12)
- CXCL13 (C-X-C motif chemokine ligand 13)
- CXCL14 (C-X-C motif chemokine ligand 14)
- DCK (deoxycytidine kinase)
- DDX10 (DEAD-box helicase 10)
- DEFB1 (defensin beta 1)
- DKK1 (dickkopf Wnt signaling pathway inhibitor 1)
- EIF5 (eukaryotic translation initiation factor 5)
- ENPP2 (ectonucleotide pyrophosphatase/phosphodiesterase 2)
- EZH2 (enhancer of zeste 2 polycomb repressive complex 2 subunit)
- FABP5 (fatty acid binding protein 5)
- FANCI (FA complementation group I)
- FOSL1 (FOS like 1, AP-1 transcription factor subunit)
- FOXM1 (forkhead box M1)
- GINS2 (GINS complex subunit 2)
- GRWD1 (glutamate rich WD repeat containing 1)
- GTF3A (general transcription factor IIIA)
- HLA-DQA1 (major histocompatibility complex, class II, DQ alpha 1)
- HMGB1 (high mobility group box 1)
- HMMR (hyaluronan mediated motility receptor)
- KIF18B (kinesin family member 18B)
- KIF20A (kinesin family member 20A)
- KIF2C (kinesin family member 2C)
- KIF4A (kinesin family member 4A)
- KLHL21 (kelch like family member 21)
- KRT10 (keratin 10)
- LBR (lamin B receptor)
- LSM3 (LSM3 homolog, U6 small nuclear RNA and mRNA degradation associated)
- LYPLA1 (lysophospholipase 1)
- MAD2L1 (mitotic arrest deficient 2 like 1)
- MELK (maternal embryonic leucine zipper kinase)
- MYCBP (MYC binding protein)
- NAT1 (N-acetyltransferase 1)
- NBN (nibrin)
- NCAPG2 (non-SMC condensin II complex subunit G2)
- NPY1R (neuropeptide Y receptor Y1)
- NRN1 (neuritin 1)
- NT5DC2 (5'-nucleotidase domain containing 2)
- NUP85 (nucleoporin 85)
- ORC6 (origin recognition complex subunit 6)
- PARP1 (poly(ADP-ribose) polymerase 1)
- PARP2 (poly(ADP-ribose) polymerase 2)
- PBK (PDZ binding kinase)
- PIMREG (PICALM interacting mitotic regulator)
- PLAGL1 (PLAG1 like zinc finger 1)
- PLK1 (polo like kinase 1)
- POU2AF1 (POU class 2 homeobox associating factor 1)
- PPIE (peptidylprolyl isomerase E)
- PRC1 (protein regulator of cytokinesis 1)
- PRMT1 (protein arginine methyltransferase 1)
- PSMB3 (proteasome 20S subunit beta 3)
- PSMD10 (proteasome 26S subunit, non-ATPase 10)
- PTGDS (prostaglandin D2 synthase)
- RACGAP1 (Rac GTPase activating protein 1)
- RBM3 (RNA binding motif protein 3)
- RFC2 (replication factor C subunit 2)
- RFC5 (replication factor C subunit 5)
- RGS2 (regulator of G protein signaling 2)
- RPL39L (ribosomal protein L39 like)
- RRM2 (ribonucleotide reductase regulatory subunit M2)
- SFRP1 (secreted frizzled related protein 1)
- SHCBP1 (SHC binding and spindle associated 1)
- SIVA1 (SIVA1 apoptosis inducing factor)
- SPC25 (SPC25 component of NDC80 kinetochore complex)
- SPRY2 (sprouty RTK signaling antagonist 2)
- STK32B (serine/threonine kinase 32B)
- STMN1 (stathmin 1)
- STX4 (syntaxin 4)
- SUV39H1 (SUV39H1 histone lysine methyltransferase)
- TACC3 (transforming acidic coiled-coil containing protein 3)
- TCERG1 (transcription elongation regulator 1)
- TCF4 (transcription factor 4)
- TK1 (thymidine kinase 1)
- TMPO (thymopoietin)
- TPX2 (TPX2 microtubule nucleation factor)
- TRIP13 (thyroid hormone receptor interactor 13)
- UAP1 (UDP-N-acetylglucosamine pyrophosphorylase 1)
- UBE2C (ubiquitin conjugating enzyme E2 C)
- VRK1 (VRK serine/threonine kinase 1)
